Sequencing Rrm2 Overexpressing Lncap GSE117922 1
Homo sapiens, Enrichr library RNAseq Automatic GEO Signatures Human

Study: GSE117922
Set type: genes differentially expressed between conditions of a GEO RNA-seq study

Up-regulated or higher (250):
RPSA, ATAD2, MSH6, BARD1, ADGRG6, TCF19, C9orf40, E2F8, C4orf46, RRM1, HMGB2, KLF5, FANCI, HASPIN, RHNO1, MKI67, MTURN, FN1, ASNS, UBE2T, BLTP3A, SMC4, CDCA8, ID4, PHGDH,
GPSM3, E2F7, HMGN2, KIF4A, MCM10, RUMY4, PTMA, DBF4, EID1, PRC1, TMPO, AC007192.4, CENPW, UBR7, GNB4, TSPYL4, HNRNPAB, MMP16, PMAIP1, RBM24, RPL41, TAOK3, TOMM6, EIF1, ODC1,
TXNRD1, WDR76, POC1A, CARS1, CPNE3, MCM3, ZWINT, TRIM16L, RFC2, CDK1, CCDC141, GSTT2, MEA1, GINS2, NECAP1, FBXO5, EXO1, AKR1C2, ANLN, ACTR3, RAD51, RP11-73M18.2, AL513412.1, SYNCRIP, MCM7,
PSMC3IP, POLR2G, FAM111B, ERH, CDC20, PSIP1, DDC, WARS1, TUBA1B, NUSAP1, TIMM10, TYMS, MAD2L1, UBE2C, ID1, POLA2, HAX1, UGDH, MAGEC1, LMNB1, CDK2, MCM4, CCNE2, LMO4, CLSPN,
POLE3, CCNA2, SKA2, SET, EAF2, RFWD3, ATF4, ZNF367, AURKA, MTHFD2, MDC1, KIF11, HJURP, PTGR1, SMC2, HERC3, NQO1, BUB1B, CENPN, TUBB, RSL24D1, IGFBP3, FKBP5, SLC16A6, MARS1,
NCOA1, RACGAP1, TCAF1, CCNB2, MTHFD1L, GOT1, DNAJC9, CDKN2C, EPRS1, S100P, SARS1, CHAC1, NEK2, TSPY1, POLA1, ASF1B, TSEN15, DSN1, PSPH, UNG, ELL2, FTH1, SLBP, ESCO2, CDC6,
EIF4A1, GUCY1B1, GHITM, TOP2A, PEA15, EPHA3, ANXA5, CKAP2L, COPS3, GARS1, SLC7A11, AC002398.9, PCK2, MCMBP, PCLAF, TARS1, EZH2, CENPU, FIGNL1, MOCOS, SGO1, CLIC4, NGRN, ARHGAP11A, DEK,
KIF24, AKAP5, KIF2C, ALDH3A1, RPA1, MCM6, CDCA2, ECT2, KIF20A, CGGBP1, RAD54B, BCHE, TPX2, SLC1A4, AJUBA, CEBPG, KPNA2, CDCA5, NCAPG, PCNA, DDIT4L, SKA1, SVIP, SACK1D, RPS12,
PBK, HNRNPUL2-BSCL2, EIF2S2, TUBA1C, MTERF4, NFKBIA, RNF41, MAGEA4, STYXL2, CKS1B, CDYL2, ANP32B, CNBP, MAL2, C8orf33, FOXM1, ZHX1, YARS1, SLC1A5, CTNNAL1, MRPS6, SSRP1, DHFR, QSER1, NUCKS1,
ID2, SMAD9, SKA3, VTA1, DDI2, RMI2, PSAT1, STIL, KMT5A, CTH, SLITRK3, KNL1, SMC3, USP1, GNRHR2P1, CDC25A, CCNB1, ZBED3, CENPF, BANF1, TIMELESS, CDC45, BRCA1, DTL, DHFRP1

Down-regulated or lower (250):
ABCC8, AC005943.2, AC243587.1, ACKR3, ACOX2, ACP3, ACSL1, ADAM7, AGT, AHNAK2, AKAP12, ALDOC, ALS2CL, ANGPT2, APLP1, APLP2, APOD, ARHGAP27, ATG9B, ATP11A, ATP8B3, B4GAT1, BCAM, BMX, BP-21264C1.1,
BTN3A3, C16orf89, C1QTNF3, C1QTNF6, C1RL, C1S, CA12, CA9, CAPN13, CCDC9B, CCNG2, CD24, CD63, CD68, CD82, CD99, CDH3, CDKN1A, CERS4, CGN, CH17-64J14.4, CHST15, CLDN4, CLSTN1, CLSTN3,
CLU, COL16A1, COL4A5, COL6A2, CREB5, CRYAB, CTD-2054N24.1, CTSB, CYP2J2, CYP3A5, CYP4F30P, CYP4F62P, DHCR7, DHRS3, DHRS7, DIO1, DIO3, DPP4, ECHDC2, EEPD1, EGF, ELFN2, ENPP5, EPCAM, EPHA1,
ERO1B, F2R, FADS2, FAM227A, FAR2P1, FAR2P2, FAR2P3, FAR2P4, FAS, FER1L4, FKBP10, FKBP9, FRMPD2, FXYD3, GALNS, GASK1B, GDF15, GGT1, GJB1, GOLGA8A, GPNMB, GPR137B, HES2, HLA-A, HLA-B,
HLA-C, HLA-DQB1, HLA-E, HMGCS2, HMGN2P5, HS6ST2, HSD17B11, HSD17B12, HSPB8, HTR5A, IFI6, IL32, INHBB, INSIG1, INSIG2, ITIH4, ITM2B, ITM2C, JAG1, KCNH8, KIF5C, KLF2P4, KLK3, KNG1, KRT75,
KRTCAP3, LAMB3, LAPTM4A, LDLR, LDLRAD1, LGALS3BP, LGALS8, LGMN, LIPH, LMO7, LPAR3, LPAR6, LPCAT1, LPCAT4, LRG1, LRP1, MAN1A1, MAN2B1, MBNL2, MDK, MFGE8, MGST3, MMP10, MR1, MRNIP,
MUC20, MYADM, NAIP, NDRG4, NEURL3, NOS3, NOTCH3, OR51E1, P4HA1, PBXIP1, PEBP4, PFKFB4, PHLDB2, PIK3IP1, PLA1A, PLA2G4D, PLB1, PLBD2, PLEKHH1, PLOD1, PLOD2, PLPP2, POTEI, PPFIA4, PPL,
PRICKLE4, PRKY, PROCR, PROM2, PROS1, PSAP, PTPRB, PXDN, PYGL, RAET1L, RASSF4, RDH11, REPS2, RIN2, RNASET2, RP11-411B6.6, RP11-848G14.5, RRM2, RRM2P3, SCD, SCD5, SEMA3G, SEMA4B, SERPINA1, SESN3,
SFTPA2, SFXN3, SLC16A3, SLC1A1, SLC22A23, SLC2A1, SLC2A12, SLC35F6, SLC39A1, SLC44A4, SLC45A3, SLC51A, SLC67A1, SLC6A6, SLCO1B3, SMPDL3B, SORL1, SPINT2, ST6GAL1, STC1, SUSD2, SYT7, SYTL2, TENM1, TFF3,
TIMP2, TM4SF1, TMEFF2, TMEM144, TMEM59L, TMPRSS13, TMPRSS2, TMT1A, TNC, TNFRSF10D, TNFRSF12A, TNFRSF19, TNFSF10, TNFSF15, TRAF1, TSPAN6, TSPAN8, TTC6, TTR, TUBA1A, UPK3BL1, VANGL2, VIM, WLS, ZP1
